Organism: Homo sapiens
Source: Enrichr library LINCS L1000 Chem Pert
Set type: genes differentially expressed after treatment with a drug or compound
Resource: https://clue.io/

Up-regulated or higher (31):
- AARS1 (alanyl-tRNA synthetase 1)
- ACSL1 (acyl-CoA synthetase long chain family member 1)
- ACSL3 (acyl-CoA synthetase long chain family member 3)
- ADH1B (alcohol dehydrogenase 1B (class I), beta polypeptide)
- ARG2 (arginase 2)
- BASP1 (brain abundant membrane attached signal protein 1)
- COCH (cochlin)
- CXCL12 (C-X-C motif chemokine ligand 12)
- DAPK1 (death associated protein kinase 1)
- DDX42 (DEAD-box helicase 42)
- DPYD (dihydropyrimidine dehydrogenase)
- EGR1 (early growth response 1)
- GAS1 (growth arrest specific 1)
- HSP90B1 (heat shock protein 90 beta family member 1)
- HSPA1A (heat shock protein family A (Hsp70) member 1A)
- IDE (insulin degrading enzyme)
- JADE1 (jade family PHD finger 1)
- LAP3 (leucine aminopeptidase 3)
- MID1 (midline 1)
- NFIB (nuclear factor I B)
- NLGN4X (neuroligin 4 X-linked)
- PCNA (proliferating cell nuclear antigen)
- PLS3 (plastin 3)
- PLXNB2 (plexin B2)
- PSIP1 (PC4 and SRSF1 interacting protein 1)
- RAD51C (RAD51 paralog C)
- SCG2 (secretogranin II)
- SYT1 (synaptotagmin 1)
- THAP11 (THAP domain containing 11)
- TPD52 (tumor protein D52)
- TSC22D3 (TSC22 domain family member 3)

Down-regulated or lower (69):
ACKR3, ADAM28, AKR1C3, BCL2A1, BCL3, BHLHE41, BIRC3, CAMP, CBLB, CCL20, CD24, CD9, CDCA4, COQ10B, CRIP1, CSTA, CXCL1, CXCL2, CXCL3, CXCL8, EMP1, EYA2, G0S2, HAS2, HBEGF,
HMOX1, ICAM1, IER3, IL1B, IL1RN, IL6, ISG20, KRT19, KRT5, LAMC2, LCN2, LOC100505650, LTB, LTF, MME, MMP9, NET1, OPTN, PDGFA, PFKFB3, PFKP, PLAU, PLAUR, PPIF, PTGS2,
PTX3, RAB22A, RELB, SCGB2A1, SDC4, SERPINB2, SLC30A1, SLPI, SMAD7, SPHK1, SPON2, SPP1, STK17A, TACSTD2, TNFAIP3, UGDH, VEGFA, WFDC2, ZFP36

Set: LJP006 HME1 3H-HG-6-64-01-10
